Neomycin-56 mg/kg in Corn Oil-Rat-Kidney-1d
Rattus norvegicus, Enrichr library DrugMatrix

Set type: genes differentially expressed in rat or human cells and tissues after a compound
Resource: https://ntp.niehs.nih.gov/drugmatrix/

Up-regulated or higher (392):
Abhd17c, Acaa1b, Acaa2, Acadm, Acat1, Acly, Acp2, Acsm2, Acta2, Adi1, Adipor2, Adora3, Adsl, Adss2, Adtrp, Auh, Agxt2, Aif1, Alad, Ankrd9, Apcs, Apoe, Araf, Arpc1a, Atg101,
Atp1b1, Atp5f1a, Atp5f1c, Atp5mc1, Atp5mc3, Atp5pb, Atp5po, Atp6v1f, Atp6v1h, Banf1, Bcap31, Bdh2, Bkgd, Bnip1, Bola1, Bsg, Btf3, Bud31, C10h5orf15, C18h18orf32, C1galt1c1, C1h11orf58, C1qc, Calb1, Calm3,
Calml4, Cbr4, Ccn2, Cd3d, Cd63, Cdc42, Cdh1, Cdkn2c, Ces1e, Cggbp1, Chchd3, Chmp5, Chst10, Churc1, Ciao2b, Ciapin1, Cib1, Clec4a3, Clns1a, Clta, Cltc, Cltrn, Clybl, Cmbl, Cmc1,
Cnn3, Cnppd1, Cnpy3, Coa5, Cog2, Commd8, Comt, Cops9, Cox14, Cox19, Cpq, Cpt1a, Cr1l, Crym, Cstb, Ctsh, Ctsl, Cubn, Cxhxorf38, Cyp2e1, Dab2ip, Dcn, Ddc, Defb1, Depp1,
Dgkg, Dio1, Dmac1, Dnajc15, Dpp7, Dpys, Dram2, Dus1l, Dusp7, Ehd1, Ehhadh, Eif2s1, Eif2s2, Eif3h, Eif4a1, Eif4e, Emc3, Enpep, Epcam, Ephx2, Eps8, Ezr, F3, Fbln5, Fbp1,
Fbxo9, Fcgr3a, Fcgrt, Fmc1, Fmo1, Fn3k, Fth1, Fuca1, Gadd45a, Gadd45gip1, Gatm, Gc, Gclm, Gdi2, Gfm1, Ggh, Gipc2, Glb1, Glyatl2, Gnb1, Gnptg, Gprc5c, Gpx3, Grhpr, Grn,
Gsr, Gsta2, Gsta3, Gstp1, Gstt1, Gstt3, Gtf2h5, H1f0, Hadh, Hdac1, Herpud1, Hexa, HIST1H4B, Hopx, Hprt1, Hrg, Hsbp1, Hspe1, Htra1, Iah1, Ibsp, Id4, Igfbp5, Ivd, Ivns1abp,
Kansl2, Kcna2, Kcnt1, Klc4, Kmo, Kmt2b, Krt7, L3hypdh, Lactb2, Lamp1, Lamtor1, Lamtor4, Lcp1, Ldha, Lmbrd1, LOC302085, Lrp2, Lrpap1, Maf, Manf, Mat2b, Mcee, Me1, Mgmt, Mgst1,
Mif, Mpc1, Mrpl15, Mrpl18, Mrpl27, Mrpl28, Mrpl41, Mrpl50, Mrps24, Mrps33, Mrps35, Mtarc2, Mtus1, Nat8f3, Naxe, Ncbp1, Ndufa10l1, Ndufb11, Ndufb5, Ndufb8, Ndufs2, Ndufs7, Nipsnap1, Nit2, Nme2,
Npc2, Nprl2, Nr1h3, Nrep, Nudt16l1, Nudt7, Osbpl9, Ostf1, Pabir1, Park7, Paxx, Pbld1, Pccb, Pdzk1ip1, Pebp1, Pef1, Per1, Pet100, Pfdn1, Pgap6, Pgcka1, Phpt1, Pigu, Plac8, Plau,
Plpbp, Pnrc1, Pnrc2, Polr2c, Polr2g, Ppp1cb, Ppp1cc, Ppp1r1a, Ppp3ca, Prc1, Prdx1, Prodh2, Psat1, Psma5, Psma6, Psmb3, Psmb7, Psmd13, Psmd6, Psph, Ptgds, Pttg1ip, Puf60, Rab11a, Rab29,
Rbbp7, Rbm39, Rbp1, Resf1, Retreg1, RGD1561181, RGD1565889, Rhcg, Rhoc, Rida, Rin2, Rnase4, Rnaset2, Rnf128, Rnf19a, Rnf7, Rnls, Rpl12, Rpl18, Rpl32, Rpl39, Rps10, Rps11, Rps15, Rps17,
Rps19, Rps20, Rps3a, Rps6, Rps8, Rrm1, RT1-Da, Rtl8a, Samm50, Sar1b, Sccpdh, Sdc2, Sdf4, Sec11a, Sec23b, Selenof, Sert1, Skap2, Slc22a1, Slc22a2, Slc25a36, Slc25a45, Slc37a4, Slc39a8, Slc4a4,
Slc7a7, Smad5, Smagp, Smc3, Smim7, Snrnp200, Snx3, Snx5, Sod1, Sparc, Spop, Spp2, Srsf5, Ssna1, St3gal6, Stmn1, Dst, Swi5, Tbca, Terf2ip, Tff3, Tgm2, Thap4, Thnsl2, Timm8a1,
Tm9sf2, Tmem14c, Tmem150a, Tmem256, Tmem50b, Tmlhe, Tnc, Tob2, Tpd52l2, Tprg1l, Trap1, Tsc22d3, Tst, Ttc1, Txn1, Txndc12, Txndc15, Txnip, Tyrobp, Uap1l1, Ubl4a, Ugdh, Umod, Upb1, Uqcrh,
Use1, Usp21, Uxt, Vdac3, Vmp1, Vps29, Vps36, Washc3, Wfdc2, Wls, Xylb, Ypel3, Ywhah, Zfand6, Zfp644, Zfp746, Zfyve21

Down-regulated or lower (208):
Aadat, Acadl, Acy1, Ahcy, Akap17a, Akr1a1, Akr7a3, Aldh6a1, Amfr, Anxa5, Arf5, Arl2bp, Atp13a1, Atp2b1, Atp5f1d, Atp5mc2, Atp6v0e2, Atrnl1, Bag3, Bend5, Bri3, Btbd1, Ca2, Cad, Canx,
Cbx6, Ccdc47, Ccng1, Cd74, Cdc50a, Cela1, Cfl1, Clp1, Cndp1, Cox5a, Cryab, Cryz, Ctbp1, Ctdsp1, Cth, Cul3, Cux1-ps1, Cxxc5, Cycs, Dapk1, Decr1, Dhrs11, Diaph1, Dmgdh, Dnaja2,
Dnpep, Dnttip2, Dohh, Dstn, Dusp3, Echs1, Eef1b2, Eef2, Egf, Eif2s3, Eif4g2, Elovl1, Emc10, Ermp1, Ethe1, Etnk1, Fam111a, Fam20c, Fam91a1, Fbxo22, Fh, Fibp, Flna, Fmo3, G0s2,
Gabarap, Gatad1, Gclc, Glul, Hao2, Hcfc1r1, Hdac6, Hmga2, Hmgn1, Hnmt, Hnrnpk, Hspa5, Hspa8, Id2, Idh3g, Inhbe, Inmt, Ip6k1, Kdelr1, Kdelr2, Kiaa1191, Pnp, Kmt5a, Lamtor2, Larp4b,
Ldhal1, Lgals1, Lhpp, LOC103690178, Lsm14a, Ltbp4, Macrod1, Mgat3, Mpnd, Mrpl16, Mrps9, Mterf4, Myh9, Naxd, Ndrg1, Ndufa3, Ndufa5, Ndufb10, Nedd4, Nherf1, Ninj1, Nlgn2, Nnt, Nptxr, Nudt4,
Odc1, Osgin1, Pah, Palm2akap2, Pcbp1, Pdcd6ip, Pecr, Pgk1, Pgrmc2, Phb2, Pip4k2a, Pitpnb, Plbd2, Plekhf1, Plpp3, Pc, Popdc2, Ppp2ca, Ppp2cb, Ppp4r3a, Prdx2, Prelid1, Prpf4b, Psma1, Psmd2,
Pyroxd2, Rab5if, Rack1, RGD1564906, Rhoa, Rnasek, Rnf10, Rnpc3, Rpl10a, Rpl23, Rpl6, S100a1, S100a16, Sdcbp, Sdhb, Selenop, Sesn1, Sft2d1, Slc25a10, Slc25a3, Slc38a2, Slc3a1, Slc7a12, Slco1a1, Smim14,
Smpd1, Spp1, Sptbn1, Src, Srsf3, Stard10, Suclg1, Sult1c2a, Sypl1, Tacr1, Tagln, Tagln2, Taldo1, Tcp1, Tln1, Tmbim6, Tmed10, Tmed9, Tns1, Tpt1, Trappc2, Trrap, Tsen34, Tspan3, Ttc13,
Tubb4b, Uba2, Ube2g2, Vegfa, Wbp2, Zfp277, Zfp707l1, Zfx
